O3FAR1 knockdown 96h A549
Homo sapiens, Enrichr library L1000 Kinase and GPCR Perturbations

Set type: genes differentially expressed after knockdown, knockout, mutation or overexpression of the named gene
Resource: https://clue.io/

Up-regulated or higher (300):
UTF1, FOXB1, ST3GAL6, PHYHIP, STXBP5L, LOC220077, GPR135, MUSK, GAD2, CDON, CTNNA1, CNTN5, C11ORF48, PAPSS2, IKZF1, GPER1, MLLT1, GDAP1, RNF19A, FSCN2, CDC42EP1, LINC00115, ZNF446, ADRA1A, GSTM5,
INE1, PPARG, TUBB4A, FOXD3, TNP2, KCTD17, PKD2L2, CAMK1G, PHF24, MCM3AP, TRAP1, WIZ, ZNF770, SULT1B1, RASGRP2, DNAH2, IREB2, TYMS, FCRL2, ITIH1, KIR2DL2, MSI1, KIAA0930, MYO5A, DDR1-DT,
PKD1L1-AS1, BRSK2, TGFBRAP1, SP3P, WSCD2, QKI, C22orf46P, RGR, OPRK1, PDX1, DNAI1, SLC7A10, TMOD2, DDB1, HS3ST3B1, PRO2012, NUPR1, GOLGA8G, GOLGA6A, RGS14, ZNF254, KRT84, GRIP1, SMIM8, GP5,
ZNF787, DLL3, FAAP24, ERC2-IT1, CACTIN, CYP2C19, ZNF696, RGS12, SLC4A5, AP3B1, TMEM8B, SNTG2, IQSEC2, PURG, UBP1, RFXANK, ACAP2, OLIG2, INVS, ANKRD36BP2, RIMS1, ZNF646, ANO3, CDKN1A, ZNF528,
ASGR1, SIGLEC1, KIRREL1, TIMM50, OR51E2, MTOR, MED9, H4C7, CPLX2, CAV3, KDM5B, ASMTL-AS1, IQCE, CDH7, KIR3DL3, HOXC5, OR7C1, CPSF1, TRIM26, MAGEC2, C14ORF56, EFCAB14, CEBPD, PRO2964, ZNF471,
SCN4A, PDGFRL, RBMY2FP, CRYBA1, ELL, VAV1, GPR6, OR7E87P, FAM224A, TMEM177, ADAM18, NLGN4Y, OR7E19P, MYL4, CCDC106, DRD3, BCO1, CYP39A1, CNOT4, CRYBB1, OPRD1, ERG28, CCT8L2, ZNF81, SAA3P,
ADH1A, LRRC19, RBM12, KPNA5, SLC7A4, CD244, IL17A, FBXL14, RPRM, LOC100134713, E2F2, NEURL1, GPALPP1, HSPA9, SLC25A21, LOC257152, ANKRD36, GNAT3, H6PD, TEKT2, CD84, ZNF518A, GPR63, PDE6A, PNRC1,
MORN1, TRBV10-2, ALK, CBX4, MAML3, GHSR, MSL2, LILRP2, USP34, IFNA14, HIF3A, ONECUT1, LBX1, SLC4A10, NPY2R, ODAD2, CCAR2, MSH4, ICAM5, CFAP43, C5AR2, RREB1, CMKLR2, PCYT1B, FSHB,
LPCAT3, MIEF1, LOC647070, IFNA2, ZNF442, TUBA8, IL12B, ZFAND1, PGAM1, DNAJC28, LIN37, LOC100287483, ZC3H3, SOX14, USP16, ANGPTL8, PFKL, EVI5, HCRTR1, SNAPC4, TRIM46, ETV6, TIMM44, PSG7, RPL21,
SOCS7, FAM204A, ADORA1, LOC100130741, TMEM94, ATXN7L1, HTR6, VPS72, IQCK, DNAI4, CFAP74, PCDH11X, PRDM9, XRCC4, CYLC1, GUCY2C, GALR2, ALOX15, MTAP, DUSP21, NCK1, HOXB8, MED12, AMMECR1, IFI16,
KCTD3, CFDP1, DHODH, ZNF44, MAPK4, GLP1R, ADRA2C, CORO2B, CLEC16A, TBX6, POLR1F, LPAR2, TAS2R13, S1PR2, MGC2752, C3orf36, SPACA1, ADAM3A, ZNF639, H4C13, GAS8-AS1, RWDD2A, PTAFR, TRMU, SERPINA3,
TMEM53, OSBPL7, ADGRG3, FNDC3A, DLEC1, OPRL1, TYR, CYP2A7P1, MKRN7P, GALK2, CEP83, ARC, CACNB2, TCAP, NR5A1, FAM182B, AGPAT3, UROD, ISG20L2, VSX1, F9, INTS1, KRT85, P2RY6, GP6

Down-regulated or lower (300):
AACS, ABCG4, ABHD17A, ABRAXAS2, ACADVL, ACKR2, ACKR5, ACTN3, ADAM19, ADAM20, ADI1, ADPGK, AGBL5, ALDOC, ALKBH4, ANKRD26, ANKRD46, ANP32CP, ANXA4, AP2M1, APBB1, AQP2, ARID4B, ARK2N, ASB7,
ATMIN, ATP1A3, ATP6AP1, ATRAID, AUNIP, BAD, BAG5, BARD1, BASP1, BAZ1B, BAZ2B, BICD1, BLVRA, BMP2K, BRAP, BRF1, BTK, C1orf159, C1orf35, C6orf47, C9orf40, CCDC25, CCDC85B, CCHCR1, CD36,
CELA3A, CEMIP2, CHRNA5, CHST10, CLCC1, CLCNKB, CLDN9, CLN5, CNOT9, CNPPD1, COL13A1, COPG2IT1, COX8A, CRYBB3, CSNK2B, CUL5, CUZD1, CWC25, DCPS, DEK, DIO2, DMTN, DNA2, DNAJC13, DNM1,
DPM2, DPYSL2, DPYSL4, DVL1, EBF2, EFCC1, EIF2B1, EIF5, ELOVL1, EMC3, ENDOU, ENTPD7, EPB41L4B, ERGIC2, ESPN, EXOG, F2R, FAM168A, FBLN1, FBXL2, FBXO22, FEV, FOXM1, FTH1P5, FTSJ1,
GABRG3, GAD1, GDF15, GDNF, GIT2, GNAS, GPN3, GRB14, GTF3A, GUCY1A2, H1-0, H2AC13, HAND2, HERC3, HEXA, HLA-B, HNRNPA3, HOXA2, HROB, HS6ST1, IGHG1, IL2, IL2RB, ITSN2, JAK2,
KCNA5, KCNC4, KCNG1, KIF3C, KIF5C, KIFC1, KLHL18, KLK14, KMT5A, KREMEN2, KSR1, LCAT, LGALSL, LRRFIP2, LRRK1, LTA, MACROH2A1, MACROH2A2, MAP3K10, MARCHF6, MBD3, MFAP1, MID1, MIF, MKS1,
MOS, MSN, MST1L, MTMR1, MTO1, MUC3A, MYCBP2, MYO1B, MYOC, NDST4, NDUFB7, NECTIN1, NEUROD4, NGF, NKAIN1, NKRF, NPTX2, NRG1, NTN3, NUBP2, NUDT1, OCLM, OR1F2P, OR2J3, ORC2,
OSBPL10, OTOR, OXA1L, OXSR1, PAGR1, PAK1, PCBD1, PCBP1, PCDHA5, PCNX2, PFN1, PGM3, PGRMC1, PHF10, PHLPP2, PIGC, PIGK, PIGQ, PIGT, PIK3R3, PLAA, PLAC4, PLIN1, PLPBP, POP5,
PORCN, POU6F1, PPP1R11, PRKD2, PRMT8, PSAP, PSCA, PSMB5, PSMB6, PTH1R, PTK2, R3HCC1, RAB3D, RAD54B, RADX, RBBP5, RBBP6, RBM38, RECQL5, RFC5, ROR1, RPL28, RPN1, RPS23, RPS6KA3,
RRM1, RTF1, RUNX2, S100A13, SCCPDH, SCG3, SCGB2A1, SEC22A, SELPLG, SEMA4F, SEPHS1, SGPL1, SH3BP1, SH3GL1, SHBG, SLC18A1, SLC25A38, SLC25A40, SLC35D2, SLC45A2, SLC5A5, SMC6, SMG6, SPHK2, SPOP,
ST6GALNAC4, STK3, STOML1, SV2B, TBC1D1, TCTN3, TEAD3, TEX261, TEX264, TFDP3, TFRC, THEM6, THOC1, TIA1, TIE1, TKT, TM9SF3, TMCO1, TMEM109, TMEM140, TOE1, TPRA1, TRAK2, TRAPPC12, TRIAP1,
TRPC4AP, TSC22D2, TTC21B, TUBGCP4, TUT4, UBOX5, UGT8, UPB1, URB2, USP39, VAT1, WASHC3, WASHC4, WDR33, YBX3, ZCCHC8, ZCWPW1, ZDHHC6, ZNF337, ZNF484, ZNF532, ZNF783, ZNF79, ZRSR2, ZWINT
